Gene set: 5-Fluorouracil_A-172
Species: Homo sapiens
Database: Harmonizome dataset Tahoe Therapeutics Tahoe 100M Perturbation Atlas
Description: 5-Fluorouracil perturbation in A-172 cell line (Tahoe Therapeutics)
Set type: drug perturbation
Association: gene-drug perturbation associations by differential expression of gene following drug perturbation
Measurement: gene expression by RNA-seq

Increased expression (100):
AKAP12, ABCA1, TRIO, KCNMA1, DLG1, SLC39A11, SERPINE1, PLAT, GBE1, P4HA1, FNIP1, DST, ELL2, FLNB, CDH13, SETD5, ABI3BP, PBX3, SBF2, NAV2, MYADM, ERRFI1, MSI2, ADAMTS6, EGFR,
LRRFIP1, CD109, SPTBN1, AHNAK, ANKIB1, ZEB1, BNIP3L, BACE2, MSN, COPA, LOXL2, FNDC3B, CACNA2D3, IQGAP1, ACTR2, MYOF, MAP4, PRKAG2, MDM2, RABGEF1, HELZ, MBNL2, HIVEP2, RPS6KA2, RAB1A,
SEMA5A, HSP90AB1, TAOK1, TNKS, SLC41A2, PGK1, ITCH, FAM219A, MACF1, OPTN, HIVEP3, LRRC49, CDC42BPA, N4BP2L2, ACBD3, ADAM17, DENND1A, CYLD, DHRSX, ANXA1, IGFN1, ARFGEF3, ITGA2, ESYT2, KMT2E,
ASAP1, ZCCHC7, NBAS, MAPKAP1, SUCO, SEPTIN2, MMP12, FAM107B, SP3, AUTS2, LAMC1, RB1CC1, ABCC4, SIPA1L3, FRMD5, STK10, SYTL3, ZMYND8, RAB10, LIMS1, TPM4, HERC4, VPS13C, CLIP2, PFKP

Decreased expression (100):
TMSB10, GAPDH, LOX, MT2A, DCBLD2, HLA-B, THBS2, S100A10, FBN1, IFITM3, GLIS3, COL1A2, MEIS2, PODXL, HLA-C, STAT1, LOC112694756, RRBP1, MARCKS, RPL23, COL8A1, IGFBP3, LMNA, RPL28, IFITM1,
RIGI, SMC4, NHS, MX2, FTH1, CAVIN1, FLNA, ANXA2, LGALS1, RPL26, MT1X, PMP22, RSAD2, ITGA3, GSE1, RPL34, RPL35A, RPL36, POTEF, PLSCR1, GUK1, AGPAT3, COL3A1, HMGB2, NDRG1,
RAD21, SAMD9, MPRIP, TOP2A, RPL19, IER3, IFI44, B2M, RPS24, ZC3HAV1, ZSWIM6, GNAS, DDX5, RPS19, COL5A2, ACTG1, PARP14, TRABD2B, RPS6, HNRNPA2B1, ARF1, NPR2, RPS3, MKI67, KIF5B,
PARD3, RACK1, OAS3, GDI2, ANLN, MAP1B, TDO2, TUBB4B, EXT1, IFI16, HMGB1, FTL, S100A9, SLC39A14, LMO7, HNRNPH1, HERC6, RPLP2, HNRNPL, VAV2, ISG15, LHFPL2, SOD1, VCL, ACTN4
